Gene set: CPC016 A549 6H-aminopurvalanol a-10.0
Species: Homo sapiens
Database: Enrichr library LINCS L1000 Chem Pert
Set type: genes differentially expressed after treatment with a drug or compound
Resource: https://clue.io/

Up-regulated or higher (137):
HAVCR1, MLEC, JUN, ITGB5, NBR1, IGHM, ETF1, B9D2, KCND3, DMWD, AOX1, WSB1, ATP2B3, ITGA2B, AP2S1, PIGF, BTG1, CTSL, IL22RA1, MARS1, NFIB, ARHGAP33, BMAL1, TAPBPL, PGAM1,
TAF5, TOX4, NRP1, OGT, WASHC3, KIF17, CEP76, KIF22, TMPRSS3, ITGB4, NTRK2, INO80B, POU3F2, PPIC, HOXB8, PNP, ID4, NPRL3, IDH3A, ARHGAP35, KAZN, PATJ, EN1, CYP2E1, PPFIBP2,
CYP51A1, CCNC, ZMYM6, P4HA2, EHD2, C6orf47, ATP2B1, APMAP, KNG1, PPP1CA, TAF1A, APOOL, AFF1, CALY, PPIA, ATP6V0A1, DNTTIP2, PHKA1, BCL7C, DICER1, FRZB, ARHGAP19, NR2E3, PRPSAP2, APOE,
LRTM1, ADCY2, GRIK1, RAD50, ENTREP3, DCAF11, CYP2W1, ERG, NPY, PTGDR, MAB21L1, COCH, CDC42EP1, TM4SF1, CCND2, DNAJC6, LSM14A, P2RY2, DEFB1, PAX4, ZBTB24, LDLRAP1, PLCE1, REEP4, CPD,
SOS2, BRD3OS, PYGL, CASP1, NPHP4, HUNK, ITCH, MT1G, CDC14A, OSBPL7, HUS1, PTPN22, KLHL26, GGCX, IGFBP1, TBC1D1, GFAP, EI24, ZKSCAN4, DDB2, DTNA, RTN3, PAX8, IRS4, NCR3,
IQGAP1, FGA, NR0B2, PTPRC, SYNRG, IL16, AAK1, TANC2, STX1A, XK, HNRNPA3, ZKSCAN5

Down-regulated or lower (131):
ABCC3, ACO2, ADAMTS2, AFM, AGK, ALAD, ANKLE2, ANXA5, APOC4, APPBP2, AQP1, ARF1, ASAP3, ASB1, ASGR2, ATP2C1, ATP6V1D, BACH1, BCAT2, BCL7A, BRCA2, BRF1, CBR3, CCDC33, CCDC40,
CCL19, CCL5, CCNF, CD47, CD6, CD86, CEACAM5, CEBPE, CENPC, CHD3, CHD9, CIB2, CIC, CLDN9, COG7, COL5A1, COPS8, CRYZL1, CSTF2, DAG1, DAXX, DCPS, DEGS1, DENR, DEPDC5,
DHRS2, DIAPH1, DIP2A, DNAJC4, DPYD, DSG2, DSP, EGFR, EGR4, EIF2B3, ELK4, EML3, ERC2, ESRRA, FBXW7, FGF18, FKBP4, FPR3, FRAT2, GDI2, GFI1B, GGA1, GK, GNG11, GP2,
GPAA1, GPR25, GPX3, HADHA, HCG4, HCN2, HFE, HNRNPH2, HROB, HTATSF1, IKBKE, IL1B, NGRN, OXCT1, PGM1, PIK3R3, PLOD2, PLP1, PLS3, PLSCR2, PLSCR4, PLTP, PLXDC1, PLXNA1, PLXNB1,
PODXL, POLR3F, PSME2, PTPRK, PUM2, RAB27A, RFX1, RNASEH2A, RPN1, SATB1, SEC22B, SERPINB3, SIKE1, SLC22A1, SLC29A1, SLC30A10, SLC35E1, SLC35E2A, SLC38A6, SPPL2B, SQLE, SRGN, SRPK3, SSTR3, STAT5B,
TFDP1, TIMP2, TNFRSF4, UBE2J1, XBP1, ZNF324
